CRCGN016_MCF10A.TP53.M_24H:P20
Homo sapiens, Harmonizome dataset Carcinogenome Chemical Perturbation Carcinogenicity Signatures

o,o-dimethyl s-[2-(methylamino)-2-oxoethyl] dithiophosphate 33.68 um perturbation at 24 h in MCF10A.TP53.M (Carcinogenome)

Set type: small molecule perturbation
Association: gene-small molecule perturbation associations by differential expression of gene following small molecule perturbation
Measurement: gene expression by L1000 assay

Increased expression (1000):
E2F2, MAMLD1, COMP, SPINT4, UGDH, PRDM5, KCNQ4, PARD6B, GABRQ, CCL1, PDE6A, PRKCE, BTN1A1, CDH20, BTNL3, FN3K, LGMN, SLC9A3, ZNF385D, MELTF, CCDC82, OSBPL7, KCNJ9, MTSS2, EDDM3B,
TSPAN6, TSPO2, SSTR1, PDE11A, SEMA7A, GDF5, NPY4R2, APBA1, CRHR2, H1-1, SHH, GTF2IRD2B, CCDC177, MTM1, QPCTL, EMC10, AKAP3, CACNA1B, PRRG3, HKDC1, COLQ, TAS2R4, AIRE, NKX6-1, DOCK5,
ASIC4, CACNB4, TREH, PIWIL2, CHRM5, ADCYAP1R1, TAS2R13, C5, KCNG2, CCDC170, ZBTB7B, S1PR2, EYA3, PRDM8, ADAM7, IL36A, ERN1, CCNK, CBL, ADAM30, HIC1, APOL5, SPATA31A3, FBXO24, SIPA1L1,
MGAM2, ASB4, PRAMEF26, KCNH4, RFX4, CNGA3, CD5, SP4, CCDC70, PCDHGA1, PCDHGB5, TPSD1, RASSF8, CASR, BRS3, PLSCR2, DTNB, AGR2, CRISP1, CHRNB3, OR5I1, ELSPBP1, BZW2, KRT35, TEC,
RCVRN, NYX, SLC14A2, MROH7, CBARP, OR3A3, PROP1, OMP, PLEKHA2, ARSJ, MDM4, MS4A2, EPCIP, DDX4, USP27X, WDR4, KRT36, FAM90A1, JPH2, DRD4, ADAMTSL4, POU3F3, GSTT4, CIITA, SLC30A10,
GJA8, GABRA3, OR1E2, MLLT1, CACNG2, HNF4G, TMLHE, ANKRD37, GJA3, MED31, PTPRJ, GRIA3, KCNA10, LRRC3, CDKL5, HEYL, ZNF280B, DGKG, CYP3A43, MYH13, OR1D4, CACNG1, CDON, MPIG6B, MYH7B,
RASA3, LALBA, ZNF124, VPS11, GJD2, SLC5A2, RFX1, NDUFAF7, OR2J3, TRAIP, SLC24A4, CASS4, EDN2, ALX4, OR7A17, ADPRH, GAST, SYTL3, CNTN6, OR10H2, LRIT1, RSPH6A, HTR1B, APOBEC3F, MTNR1B,
BARX2, OBSCN, EFR3B, PRH1-TAS2R14, CCT8L2, AANAT, IHH, SIGLEC5, IKZF3, CASP2, ATF7, CHRND, DEFB126, KRTAP2-3, CRYBA4, HIVEP3, FGF22, LOC124903372, AGRP, HS3ST3B1, ZNF221, OR3A1, NTN1, ARHGAP24, RBMXL2,
TRHR, GHRHR, GABRB2, CEACAM4, GPR12, SIDT1, CABP5, NMBR, EPB41L5, KRT37, GPR132, CATSPERG, KCNC3, KCNH1, IL5RA, IKZF4, LOC124900193, TOPBP1, DAO, CNGA1, PHAF1, HOXA2, SMCP, FASLG, OR10H3,
GPR31, HAVCR1, RAB40C, RXFP3, VIL1, OR1G1, ZSCAN2, MYO1A, POU3F4, GFRA2, GJA5, PACC1, KMT2D, H2BC6, AMHR2, GPR75, RRAGB, GRIK3, EDDM3A, CYLC2, MAGEC3, TSSK1B, RPE65, ABI3BP, PKLR,
DDX51, ZNF136, ODAD2, TDRKH, NCR1, CHRNE, EDA2R, TUBA8, GRM2, KCNQ3, SLITRK2, CHRNA4, BMP15, UGT8, SYNGR4, GUCY2C, COQ8B, CCNT1, CA6, PIWIL1, GUCA1B, PCDHGC3, PAX7, TLX3, KCNK2,
GATA1, ADAMTS6, GNG13, TMOD2, USH2A, FRS3, DOT1L, DIXDC1, TLR6, KRT86, GPR3, CAPN11, MAPK4, TRPV4, TG, KCNV2, SLC6A7, RELB, GPR173, ZKSCAN8, PPP1R2C, PTPN21, ASGR2, LGALS13, RUNX2,
FAM76A, DNAAF3, GPR50, BCL2L14, TNK1, GRK1, PRLR, DDO, ANKRD34C, SOX30, ZXDA, GRM1, LRRTM2, SLC22A11, MAP3K19, CCKAR, TRPM6, SIGLEC9, SLC13A2, GPT, ADGRB1, AMELY, LTK, COL11A2, TMEM143,
CST8, LMTK2, KCNE1, MGAT4C, GUCA2A, CEMIP2, ANP32D, HOXB8, ADCY10, ZHX2, NMUR1, MYO3A, SEC14L4, KRT38, MAFK, ATXN3L, MINDY1, KSR1, SESN1, NOL10, SPAM1, B3GALT5, ZIC4, HDAC11, OR11A1,
ATP10A, PCDHGA3, SCRG1, BCL2L10, HTR3B, GP6, TEF, DCHS2, BTNL2, NKX2-8, KCNA3, OR2S2, PER2, MAGIX, KLK15, GHR, SPTA1, BPY2B, RGN, CD72, IKZF2, KCNJ10, GPR52, EXTL1, MBNL3,
UNC93A, TBCEL, EAPP, SMR3A, OPRL1, PXDNL, DGKI, TUB, SRY, GPX5, TRPC7, KLHL29, ZNF493, CCDC30, DSCAM, TESK2, ADAMTS7, PADI4, GCM1, YIF1B, MNMIP1, DEPDC5, CDADC1, ONECUT1, CADM1,
KLF15, RASGRF1, AIPL1, RAPSN, DRC11, GPR68, CCIN, OVOL3, ADAM18, INSRR, CPLANE2, PAPPA2, LGI2, PITX3, PF4V1, LHX5, TAF4B, OR2J2, PTGS2, PLA2G2E, ZNF442, CLUL1, ZNF34, TBX5, INSL6,
SOX14, ST8SIA5, ATP7A, RMND1, HAS2, SOX21, USH1C, RHD, KREMEN2, PSPN, CCDC134, TEX28, CCDC57, CHRM2, AVPR1A, TAS2R16, VPS50, IMPG2, OR10J1, MATN1, H2BC11, CFAP74, BTNL8, ROM1, CMKLR1,
NRL, CHRM4, OR7A10, SLC28A2, ZNF197, TULP2, LOC102723996, PRM2, SCN8A, TAS2R3, LOC107987479, SNAI1, SLC5A7, CCN3, ONECUT2, MCF2, COL8A1, KLF8, TACR3, KANSL3, FGF8, ATP8B3, DNAJB2, VIPR2, ZFPM1,
MTA2, TRIM10, OR2B6, GPR25, IRF2, OLAH, RGSL1, GP5, OR2F2, MRM1, CD8A, ZNF443, SYNC, NEUROG1, ATXN7L1, NPBWR2, LRCH1, THRA, PTGDR2, SERPINA4, TAF13, CNNM1, SLC22A13, NTN3, HLA-DOA,
ENPP1, GABRA6, PAPOLB, PCDHGA11, IRGC, FAM117A, KCNA2, GPR22, POFUT2, GHSR, PRAMEF13, ADAM20, GRIN2D, FGF6, AGTR2, TCP10L, CRYGA, KLRG1, APOA2, PTGIR, ZNF507, GFRA4, CYP2W1, AMOT, UGT2B28,
EDEM1, ROBO4, NECTIN1, MFAP3L, NTRK1, SLC6A13, LFNG, PYHIN1, LCT, OR10C1, COL19A1, ACADS, ACSL5, CA5A, KIF25, GNAT2, PAX4, TRIM46, OR2H1, ACTL7B, FOXH1, TAF1, HNF1A, LATS1, P2RY4,
BCL2, TTC39A, TRPM3, EVC, CYSLTR2, CACNA1F, KRTAP5-2, FAM13C, PPFIA4, ZBTB33, ASH1L, ZNF154, BFSP2, PITPNM3, XYLB, CACNA1E, NPHP1, GRIK4, CLCN2, KCNJ6, IL22, UBQLN3, CRYBA2, POM121L2, ITPKA,
IFNA21, GRID2, NPAP1, NFKB2, KLRD1, PDCD4, LHX3, PDE7B, EFNA2, SPMAP2, GLRA2, ADAM21, LOC100996750, GALR3, OCM2, PDE4D, ZNF660-ZNF197, ZNF343, AGFG2, SZT2, RAB40A, RPGRIP1, CEND1, CDCA4, MEGF8,
GFRA3, MMP27, HID1, COL13A1, RGL4, PSORS1C1, TMEM260, GUCA2B, CLDN11, ZNF816, GABRG3, FAM110B, P2RY6, RAPGEF1, DUSP21, SLC35E3, FOXI1, NRSN2, OR1F1, KISS1, ANXA13, GJB1, CIAO3, PEX5L, SPDEF,
SKI, TESPA1, SLC2A4, NRG2, CAMKMT, CCL16, HMX1, LMO1, FOXE3, ADAM29, CNKSR2, KCNJ13, ADGRE3, CD7, OPN1MW3, DLGAP1, PCDHB1, PLEKHG5, MTMR7, RENBP, TMPRSS5, SEMA4G, CHRNB4, TTC22, LOC124906741,
RBBP5, STON1-GTF2A1L, PPP1R37, DNAJC22, GZMH, KCNB2, ST7L, PDHA2, B3GALT1, DRD5, OR3A2, SCN5A, OR7C1, MRPS18C, PTCD2, PPARA, PCDHA2, IRS4, SPIN2A, OR10H1, ANKH, CDY1, FAM53B, CT55, TMEM101,
ALPG, LGALS12, ZNF780B, CEACAM21, ZNF225, MC3R, ODF1, PCDHGA8, NOX3, SGK3, CRB1, UCP3, KCNJ5, GJB4, SGCB, CXCL3, P2RX2, TRIM3, GJC2, NOPCHAP1, OR1A2, ACSBG2, TRPC5, AFF3, NABP1,
CAMK2A, ZNF556, SOX3, GUCY2F, CA7, NGB, TNFRSF10D, KDM5A, BMP10, CNTNAP1, SCIN, CCR3, SEMG2, NOVA2, CALY, OR2W1, SUV39H2, CD244, MPL, KRT9, DRD3, SMPD1, ZNF696, HCRTR1, NEU3,
IFNA5, CNTFR, FOXD3, PPM1D, SPATA31C1, UST, TCEANC2, IFNW1, PAX6, H2BC3, INKA2, DPP4, FGF16, KCNA1, PTTG2, CRYGC, MYLK, APOBEC2, PIBF1, LIM2, RARA, C5AR2, HTR4, THOC6, ZNF157,
GML, GPR135, ANKS1B, GSC2, NHERF4, GRAPL, DLX6, NRCAM, TTPA, GNAT1, GNRH2, BCAN, RDH8, IKBKE, GNRHR, NTNG2, SLC26A1, PDE12, IL36R, PPEF2, WRNIP1, TSBP1, FOXRED2, NR2E3, PNRC2,
CCL27, PRMT7, ZP2, ESR1, SPIB, WDR62, SLC25A30, DAGLA, SCRT1, PHEX, SLC6A5, CYP4F2, THRB, CTNND2, ENTHD1, TEX12, SCN10A, MC2R, ATP1B4, CTAGE1, A1CF, DPP6, ADGRG3, RRH, DLGAP2,
INCENP, SLC25A31, HTR1D, ARR3, KLF12, NCAPH2, ANKRD28, LOC122526780, KHK, ADAM11, PIGA, OPN1SW, PDK4, KRT34, RBMY1J, ADCYAP1, MMP24, PRKCG, MCF2L2, CEP41, LY6G5C, MAP7D3, B3GNT4, FOXC2, NTF3,
KNL1, HTR5A, NANOS1, PTCRA, FCAR, KRT83, HERC3, IFT22, KRT3, SARDH, NTM, CALCA, SIGLEC6, TLL2, CHRNA10, PMFBP1, TNP2, HOXC11, EPB41, PRAMEF12, MYBL1, HROB, GALR2, VCPIP1, FAM135A,
SYNE1, MSI1, DNAJA4, ACOXL, IL1RAPL2, OR1D2, LAMB4, ACRV1, DCPH1, ASGR1, ZNF682, LUC7L, PCYOX1, KRTAP1-3, PDZD7, SRBD1, COL11A1, SULT1E1, CER1, PCDHB12, RAB30, LINC02854, KCNAB3, MCPH1, TSSK2,
ZFR2, SLC24A1, ZNF821, LIPC, ZNF471, PIAS1, PFKL, PRKN, ADM2, SLC16A8, SIGLEC8, PCDHB8, CWF19L1, GRTP1, RAX, A4GNT, UGT2A3, HAAO, NRF1, PURG, EVX1, NCR2, TSPAN2, WNT1, NR1I3,
SSX3, CALCRL, BCO1, CLEC4E, ADAMTS13, ADRA1A, POU6F2, ZNF549, HNRNPUL2, HNRNPCL1, NME8, ATP2B3, LILRA1, OR2B2, IL12A, CBX2, CHRNG, GRIN2B, DRP2, NEURL1, PRELP, CCL15, ADAM22, EXOG, DCUN1D4,
SLC1A7, TCP11, CPLX2, ATP9B, CD28, ANGPTL7, BSN, RGS9BP, HPSE2, HOXA4, ACSM3, GTPBP10, SPATA1, METTL2A, TULP4, ZSCAN16, CTNNA3, LINC02210-CRHR1, SLC8A1, AGBL3, CHD6, OXT, CCL24, MTNR1A, FSHR,
DDI2, TNP1, LNPEP, EMX1, JPH3, DNASE1L2, ST8SIA4, LMX1B, ZNF81, IL12RB2, SLC17A4, AP4E1, IL9, TBX10, KANSL1L, CNPY3, CFAP68, TLN2, ZBTB7C, DCAF4, PFKFB4, ABCB11, CA5B, IL12RB1, TM4SF5,
GLP1R, ACTL7A, EDA, TAF7L, PRR14L, HOXC5, SEMG1, AKAP5, RPGR, PIGZ, SSTR5, SCT, HCN2, ABCC9, IL21, TAAR2, VAV3, SEMA6D, USP7, DYRK1A, OVGP1, GJA9, PBOV1, SMPDL3B, PCDHGA10

Decreased expression (347):
GOLT1B, CIAPIN1, TXNDC9, DDIT4, MSN, COQ9, TKT, UQCR11, MT1X, CDK4, GDF15, PSMD2, YIF1A, SGK1, TARS1, COX6C, BLCAP, TNIP1, BABAM1, UQCRQ, COG7, ETFB, ATP6V0B, COX8A, COG2,
TUBA4A, ATP5F1E, TARBP1, CDC25B, CDC45, RUVBL1, RABEPK, CCND3, MT2A, SDHB, NDUFS8, DNM1L, NUP85, PARP1, PSMB4, PLK1, BASP1, TUFM, COTL1, AKT1, CIAO2B, MICALL1, UCK2, KRT14, JPT1,
RNF187, POLD4, CLNS1A, AARS1, BAG3, COX5A, ATOX1, MSMO1, FABP5, VIM, UQCR10, LDHB, STUB1, CD81, S100A8, NDUFB1, CLTC, C2CD5, NXN, TCERG1, ANXA2, ECH1, NDUFA3, DHRS7, FAH,
MTX2, LHFPL6, PSMA3, PMM2, ANXA8L1, ORMDL2, SEC16A, NDUFB4, TRIP6, CNIH4, ERCC3, SEC61A1, HMGCS1, SYNGR2, STOML2, AAR2, MZT2B, CCNB2, LAMTOR2, CCNB1, GSTP1, CHCHD2, PPP2R1A, PLOD3, ARPC5L,
NDUFV1, NSDHL, SMARCAL1, HARS1, MTX1, NELFCD, TFG, NAE1, HSD17B10, OXA1L, S100A9, ABCF3, DSG2, EMC6, DYNLT3, GNG5, SH3D19, MZT2A, CLPP, ATP5MC3, CCT5, LGALS3BP, ATP5F1B, ATP5PD, MOGAT1,
NFKBIA, HSP90AB1, MAP7D1, TRIM28, DNAJC7, BMAL2, LAP3, MRPS16, VPS4A, IST1, ERGIC2, ARPC1B, MVP, DYNLRB1, PCNA, VMP1, PGM1, PSMB7, TATDN2, C1QBP, SLIRP, NDUFB2, DDB2, LIMA1, SLC25A11,
MYC, COPZ1, COX7B, GGCT, TMEM147, MFN1, DUS1L, RAB5IF, KIF14, UROS, HSPB1, NME2, DCTD, BOLA2B, PPT2, AIMP2, DERA, INTS13, PIEZO1, ACTN4, NTAQ1, LARP1, GABRE, MDH1, PSMD8,
IARS1, SERPINB6, LSM8, PTOV1, POP7, PLAT, TMEM208, NDUFA8, B4GALT3, MRPL12, CTSL, NACC2, NDUFA1, NIT2, TUBB6, RARS1, LDHD, VAT1, GGNBP2, PSME1, PPP1CA, APOO, SRFBP1, CCL22, MKNK1,
GARS1, FSTL3, PHB2, NIPSNAP1, MRPL24, CBR1, FHOD1, MGLL, TSPAN3, POLR2I, FASTKD5, BEX3, RPIA, UBE2NL, DNAJA3, TMCO1, CYCS, HACD3, GRN, SLC61A1, IGFBP7, DCTN4, HMG20B, MLF2, LMO2,
MRPS2, YARS2, PGAM4, SEC61G, RPN2, NDUFB3, RUSC1, PSMD14, VBP1, RABAC1, SAMM50, KRT17, SLC1A5, MGST3, PSMA5, PSMC4, PCDHB16, DEFB1, LRP10, CNPY2, SSNA1, JTB, HINT1, DHX30, PHLDA3,
PSMB2, ACOT9, GFUS, S100A4, SREBF1, UBE3C, METTL9, FSTL1, ZDHHC24, CLCA2, CBX3, DNAJB1, GPS1, MAP2K1, RHOA, MCTS1, RPL26L1, RAB38, PRDX1, FIS1, PFN1, MRPL34, INPP5E, TBCB, MAPK13,
SRMS, MRPS7, PARL, AQP3, KARS1, CAPNS1, HSPBP1, FIBP, CEBPB, TIMP1, NRDC, NEDD8, GDE1, HSPA8, TUBA1C, PPP2CA, SRSF9, NPLOC4, CYB5A, EEF1A2, COX17, CEBPA, LYPLA1, SERPINB4, F3,
NDFIP1, DHCR7, ACOT7, TUBG1, CRTC3, PSMB5, MRPL18, NDUFB11, ATP6V1G1, IGFBP2, PUF60, SLC25A46, UQCRC1, DRAP1, GNB2, PIK3R4, M6PR, TMEM258, MCUR1, ARL10, ACO2, LSM5, MID1IP1, IDI1, ADAR,
POLR2G, CCT3, DYNC1I2, DOLK, SPCS1, RBM4, SIGMAR1, DNAJA1, PALLD, RPN1, KRT18, HSPD1, ITIH5, CARM1, ATRAID, FAM50A, TOMM6, SPRR1B, GNAS, ZNF106, MRPL3, MMP10
